Gene list: BC-75-CK91_0.1uM
Species: Homo sapiens
Database: Harmonizome dataset NIBR DRUG-seq U2OS MoA Box Gene Expression Profiles
Description: Dose=0.1uM, 2-Methoxy-6-[[2-[4-methyl-3-(methylamino)anilino]pyrimidin-4-yl]amino]benzenesulfonamide, ZAP70 Kinase Inhibitors;ALK Inhibitors targeting ZAP70, SYK (Novartis, 11589703)
Link: https://pubchem.ncbi.nlm.nih.gov/compound/11589703
Set type: drug perturbation
Association: gene-drug perturbation associations by differential expression of gene following drug perturbation
Measurement: gene expression by RNA-seq

Increased expression (71):
RPL38 RPS21 RPS29 UQCR11 RPLP2 FAU RPLP1 UBC RPL37 UQCR10 S100A10 MRPL14 RPL31 COX7A2 UQCRQ UBB MYL12B COX6B1 ATP5MF ATP5F1E CCT5 NME1 TMSB10 COX6A1 RPL19
RPL35 RSL24D1 RPL27 NAA38 C19orf33 MRPL52 TUBA1B PSMB1 TOMM5 PRDX5 RPS26 NDUFB11 RPS10 NDUFS5 NDUFAF8 TMA7 GSTP1 ROMO1 NDUFA9 MDH2 RPS16 TIMM10 RPL34 BLVRB CD63
NDUFB9 PSMC3 RPL39 VPS28 RPS17 SLIRP HSP90AB1 SNRPD2 PRDX1 RNASEH2C UQCRH MRPL51 UQCC3 PSMG3 RPL36 NDUFB6 RPS3 BOLA2B UBL5 TPI1 UBA52

Decreased expression (36):
RPL11, RPS14, NFKBIA, RXYLT1, TARDBP, LRRC37B, MYL6, HRNR, PPDPF, RBPJ, SF3B6, ALDH9A1, ZSCAN29, UBAP2, DAND5, SAV1, CMTM3, GFM2, TMSB4X, BRF2, DCAF7, FAAP24, C1orf216, SPG21, PRRC2B,
TOR1B, FRMD5, IFNGR1, ATP6V0C, FHL2, HDAC5, TENM2, DNAJC11, CERS6, WTAP, ZNF740
